Organism: Homo sapiens
Source: Enrichr library LINCS L1000 Chem Pert
Set type: genes differentially expressed after treatment with a drug or compound
Resource: https://clue.io/

Up-regulated or higher (59):
ABI2 ALDH9A1 ALDOA ALPK1 APBA1 APOOL ARHGAP33 ASF1B ATXN2L BBIP1 BCR BLK C1orf35 CA4 CARMIL1 CCL25 CD6 CEP76 CHD7 CLCNKB CLEC1B CLEC2B CLEC7A CNOT3 CNOT8
COL4A3 COMT CUL9 DEFB1 DKK3 DNAH6 DNASE1L2 DPM2 DYRK2 EIF2B3 EIF5A EPOR FOXF1 GPD2 HBB HDAC6 JPT2 KIF5C LMO4 MTF2 NALF2 NR0B1 NR0B2 NRF1 OLFML1
PPP2R5B QPCTL RFC2 SH3BP5 SLC5A6 SNAP25 TOR1AIP1 TRAPPC3 WASHC3

Down-regulated or lower (23):
ALDH6A1, ALDH7A1, APOE, ASS1, BMP7, C6orf62, CD164, CEP57, CNOT4, COMMD8, COPS8, EPS8, GZMK, IARS2, NR3C2, NUP188, NXT1, PFKL, PMP22, ZNF287, ZNF821, ZSWIM1, ZWINT

Gene set: CPC006 HEPG2 6H-qs 11-10.0
